Organism: Homo sapiens
Source: MSigDB 2026.2.Hs, computational perturbation signatures

Members (80):
- AKR1C2 (aldo-keto reductase family 1 member C2)
- SSC4D (scavenger receptor cysteine rich family member with 4 domains)
- HACD1 (3-hydroxyacyl-CoA dehydratase 1)
- EGFR (epidermal growth factor receptor)
- TSKU (tsukushi, small leucine rich proteoglycan)
- ALDH3B1 (aldehyde dehydrogenase 3 family member B1)
- TMEM37 (transmembrane protein 37)
- EHD2 (EH domain containing 2)
- MUC1 (mucin 1, cell surface associated)
- CFH (complement factor H)
- ERMAP (erythroblast membrane associated protein (Scianna blood group))
- STON2 (stonin 2)
- PRKCQ (protein kinase C theta)
- BMP1 (bone morphogenetic protein 1)
- AKR1C3 (aldo-keto reductase family 1 member C3)
- CISH (cytokine inducible SH2 containing protein)
- CNOT12 (CCR4-NOT transcription complex subunit 12)
- PHACTR2 (phosphatase and actin regulator 2)
- MOV10L1 (Mov10 like RNA helicase 1)
- TLCD2 (TLC domain containing 2)
- CDR2L (cerebellar degeneration related protein 2 like)
- CEBPA (CCAAT enhancer binding protein alpha)
- CASP6 (caspase 6)
- PLXDC2 (plexin domain containing 2)
- NMU (neuromedin U)
- NUCB1 (nucleobindin 1)
- CLIC2 (CLIC family member 2)
- IL15RA (interleukin 15 receptor subunit alpha)
- B3GNT9 (UDP-GlcNAc:betaGal beta-1,3-N-acetylglucosaminyltransferase 9)
- SNX33 (sorting nexin 33)
- IFNGR1 (interferon gamma receptor 1)
- GPRIN2 (G protein regulated inducer of neurite outgrowth 2)
- NHSL3 (NHS like 3)
- LRRN2 (leucine rich repeat neuronal 2)
- ARRDC4 (arrestin domain containing 4)
- CLU (clusterin)
- MRC2 (mannose receptor C-type 2)
- ZNF641 (zinc finger protein 641)
- SCN9A (sodium voltage-gated channel alpha subunit 9)
- PRRX2 (paired related homeobox 2)
- ARL4A (ARF like GTPase 4A)
- RAB3IL1 (RAB3A interacting protein like 1)
- EPAS1 (endothelial PAS domain protein 1)
- CFB (complement factor B)
- FSTL3 (follistatin like 3)
- UNC5B (unc-5 netrin receptor B)
- PSTPIP2 (proline-serine-threonine phosphatase interacting protein 2)
- SGMS1 (sphingomyelin synthase 1)
- C1R (complement C1r)
- ZSCAN31 (zinc finger and SCAN domain containing 31)
- SFRP4 (secreted frizzled related protein 4)
- NOTCH3 (notch receptor 3)
- SAMD11 (sterile alpha motif domain containing 11)
- HS6ST1 (heparan sulfate 6-O-sulfotransferase 1)
- JDP2 (Jun dimerization protein 2)
- AKR1C1 (aldo-keto reductase family 1 member C1)
- CFAP52 (cilia and flagella associated protein 52)
- MEGF6 (multiple EGF like domains 6)
- NPR3 (natriuretic peptide receptor 3)
- DOK4 (docking protein 4)
- PDZK1IP1 (PDZK1 interacting protein 1)
- LAPTM4B (lysosomal protein transmembrane 4 beta)
- C1S (complement C1s)
- PALM (paralemmin)
- C1RL (complement C1r subcomponent like)
- BLVRB (biliverdin reductase B)
- TMEM217 (transmembrane protein 217)
- EIF2AK1 (eukaryotic translation initiation factor 2 alpha kinase 1)
- SLC40A1 (solute carrier family 40 member 1)
- CAVIN2 (caveolae associated protein 2)
- GCNT4 (glucosaminyl (N-acetyl) transferase 4)
- SOCS2 (suppressor of cytokine signaling 2)
- GLIS2 (GLIS family zinc finger 2)
- ZNF629 (zinc finger protein 629)
- ADAMTSL4 (ADAMTS like 4)
- SLC25A43 (solute carrier family 25 member 43)
- FGFR3 (fibroblast growth factor receptor 3)
- ID1 (inhibitor of DNA binding 1)
- PIM1 (Pim-1 proto-oncogene, serine/threonine kinase)
- NQO2 (N-ribosyldihydronicotinamide:quinone dehydrogenase 2)

Set: GENES_CORRELATED_WITH_SOS1_DEPENDENCY
Genes correlated with the sensitivity to CRISPR knockdown of gene SOS1. The procedure to generate this gene set is as follows: we began by generating a CRISPR sensitivity vector using the negative relative cell viability readouts from the DepMap CRISPR screen (release 25Q3, Broad Institute) for gene SOS1. We aligned this dependency data with DepMap global mRNA expression data (CCLE mRNA, release 25Q3), retaining only the 1,106 cell lines present in both datasets. The overlapping samples were randomly partitioned into a Training Set (66%) and a Test Set (34%). Using an information-theoretic association metric, we quantified the association between the CRISPR dependency target and the mRNA expression of every gene in the training set. This process ranked genes based on how closely their expression aligned with the specific gene SOS1 CRISPR dependency. Subsequently, we performed a gene set optimization procedure. Using varying numbers of the top-ranked genes we constructed candidate gene signatures. We then computed the association of their ssGSEA-derived enrichment scores against the CRISPR target, and identified the gene set size that maximized the association score in the training data. This procedure defined the final genetic perturbation-based gene set for gene SOS1. Finally, we validated the gene set against the target in the test set to ensure it exceeded a minimum association threshold (0.20).
